Organism: Homo sapiens
Source: Harmonizome dataset LINCS L1000 CMAP Signatures of Differentially Expressed Genes for Small Molecules
Set type: small molecule perturbation
Association: gene-small molecule associations by differential expression of gene following small molecule perturbation
Measurement: gene expression by L1000 assay

Increased expression (123):
1060P11.3 A2M ACP5 ADA2 ADGRG1 AKR1C1 AKR1C2 AKR1C3 AMIGO2 AREG ARL4C ATF3 ATF5 AZGP1 BTG3 CAV1 CD24 CEP15 CFB CITED2 COL15A1 CPE CXCL10 CXCL9 CYP4B1
CYTIP DEPTOR DNAJB9 DPYSL3 EGFL6 ENPP2 FABP4 FBLN1 FBXL12 FHL1 FTH1 G0S2 GDF15 GPNMB GPX2 GSTT1 H1-10 H1-2 H2AC6 HLA-DQA1 HLA-DQB1 HOXD1 HPGD HSP90B1 HSPA6
IDO1 IDUA IFI6 IFIT1 IFITM1 IGFBP5 IGHM INA ISG15 JUN KDR KLF6 KRT8 LCN2 LGALS3BP LPAR6 MARCKS MMP12 MYOF NUAK1 NUPR1 OASL PDLIM3 PEG10 PELI1
PLAAT4 PLBD1 PLEKHA5 PLPP1 PLVAP PLXNB2 PMAIP1 PON3 PPP1R3C PTGER4 QPCT RCBTB2 RGCC RHOB RNF128 RRS1 RSAD2 RUNX1T1 S100P SAT1 SCGB1D2 SCGB2A1 SDC1 SEMA3C SEPTIN10
SGCE SGK1 SGPP1 SNAI2 SOCS2 SPINK1 ST18 STAT1 STC1 SULF1 TBCC TERF1 TFPI2 TMSB15A TOB1 TPD52 TSC22D3 TUBB2A TUBB2B TWIST1 WDR45 XIST ZNF91

Decreased expression (93):
- ACTN1 (actinin alpha 1)
- AK2 (adenylate kinase 2)
- ALCAM (activated leukocyte cell adhesion molecule)
- AMMECR1 (AMMECR nuclear protein 1)
- APOC2 (apolipoprotein C2)
- ARMC8 (armadillo repeat containing 8)
- ARPC5 (actin related protein 2/3 complex subunit 5)
- ASCC3 (activating signal cointegrator 1 complex subunit 3)
- ASXL2 (ASXL transcriptional regulator 2)
- ATP13A3 (ATPase 13A3)
- ATP1A1 (ATPase Na+/K+ transporting subunit alpha 1)
- AZU1 (azurocidin 1)
- BCL2 (BCL2 apoptosis regulator)
- BDH1 (3-hydroxybutyrate dehydrogenase 1)
- BEX1 (brain expressed X-linked 1)
- CAB39 (calcium binding protein 39)
- CCL2 (C-C motif chemokine ligand 2)
- CCNA2 (cyclin A2)
- CCND2 (cyclin D2)
- CDC20 (cell division cycle 20)
- CDH2 (cadherin 2)
- CDK19 (cyclin dependent kinase 19)
- CENPE (centromere protein E)
- CENPF (centromere protein F)
- CHMP4A (charged multivesicular body protein 4A)
- CLTC (clathrin heavy chain)
- COG2 (component of oligomeric golgi complex 2)
- CTSG (cathepsin G)
- CXCL1 (C-X-C motif chemokine ligand 1)
- DDX3Y (DEAD-box helicase 3 Y-linked)
- DLG1 (discs large MAGUK scaffold protein 1)
- DLGAP5 (DLG associated protein 5)
- EDEM1 (ER degradation enhancing alpha-mannosidase like protein 1)
- EIF1AY (eukaryotic translation initiation factor 1A Y-linked)
- ERG (ETS transcription factor ERG)
- FOXJ3 (forkhead box J3)
- GALNT1 (polypeptide N-acetylgalactosaminyltransferase 1)
- GALNT7 (polypeptide N-acetylgalactosaminyltransferase 7)
- GBE1 (1,4-alpha-glucan branching enzyme 1)
- GPD1L (glycerol-3-phosphate dehydrogenase 1 like)
- HSD17B11 (hydroxysteroid 17-beta dehydrogenase 11)
- HSPA8 (heat shock protein family A (Hsp70) member 8)
- IPO5 (importin 5)
- KAT6A (lysine acetyltransferase 6A)
- KDM5D (lysine demethylase 5D)
- LAPTM5 (lysosomal protein transmembrane 5)
- LARS2 (leucyl-tRNA synthetase 2, mitochondrial)
- LBR (lamin B receptor)
- MAP3K4 (mitogen-activated protein kinase kinase kinase 4)
- MBNL1 (muscleblind like splicing regulator 1)
- ME1 (malic enzyme 1)
- MTF2 (metal response element binding transcription factor 2)
- MYB (MYB proto-oncogene, transcription factor)
- MYC (MYC proto-oncogene, bHLH transcription factor)
- MYCBP2 (MYC binding protein 2)
- MYO10 (myosin X)
- MYO6 (myosin VI)
- NNMT (nicotinamide N-methyltransferase)
- NOTCH2 (notch receptor 2)
- NOTCH2NLA (notch 2 N-terminal like A)
- NPY (neuropeptide Y)
- NR3C1 (nuclear receptor subfamily 3 group C member 1)
- NSF (N-ethylmaleimide sensitive factor, vesicle fusing ATPase)
- NUDCD3 (NudC domain containing 3)
- PARP1 (poly(ADP-ribose) polymerase 1)
- PCCB (propionyl-CoA carboxylase subunit beta)
- PLAC8 (placenta associated 8)
- POLE2 (DNA polymerase epsilon 2, accessory subunit)
- PPP2R2A (protein phosphatase 2 regulatory subunit Balpha)
- PRKCA (protein kinase C alpha)
- PRKCB (protein kinase C beta)
- PRORP (protein only RNase P catalytic subunit)
- PTDSS1 (phosphatidylserine synthase 1)
- PXMP2 (peroxisomal membrane protein 2)
- RGS4 (regulator of G protein signaling 4)
- RNASE2 (ribonuclease A family member 2)
- SLC25A13 (solute carrier family 25 member 13)
- SMAD3 (SMAD family member 3)
- SORL1 (sortilin related receptor 1)
- STK24 (serine/threonine kinase 24)
- TM9SF2 (transmembrane 9 superfamily member 2)
- TMED10 (transmembrane p24 trafficking protein 10)
- TMEM100 (transmembrane protein 100)
- TMEM87A (transmembrane protein 87A)
- TMF1 (TATA element modulatory factor 1)
- TOP2A (DNA topoisomerase II alpha)
- TOP2B (DNA topoisomerase II beta)
- TRAPPC3 (trafficking protein particle complex subunit 3)
- TSEN2 (tRNA splicing endonuclease subunit 2)
- UAP1 (UDP-N-acetylglucosamine pyrophosphorylase 1)
- UBE3C (ubiquitin protein ligase E3C)
- VRK1 (VRK serine/threonine kinase 1)
- WIPF2 (WAS/WASL interacting protein family member 2)

Gene list: BRD-A02481876_Importazole_PL21_6.0_h_60.0_um
